Gene list: CPC017 A549 24H-jte 907-10.0
Species: Homo sapiens
Database: Enrichr library LINCS L1000 Chem Pert
Set type: genes differentially expressed after treatment with a drug or compound
Resource: https://clue.io/

Up-regulated or higher (57):
AAGAB, ABR, ACTL7A, ALDH6A1, AP3S2, ART3, ATF2, ATF5, ATP2B3, ATP6V0A1, BFSP1, C2CD5, C5, CACNB2, CBLL1, CCDC144A, CCKBR, CCL8, CCND2, CD4, CD80, CHMP4A, CLEC1B, CYP3A4, DHX9,
EPB41L1, EPN2, FERMT2, FGFR4, GTF2E2, ITSN1, KAT8, KAZALD1, KCNMA1, KDM4C, LAMP2, MCOLN1, NCK2, NDUFS3, NPRL3, PAF1, PAGR1, PCMT1, PGGHG, PKP3, PLEKHH3, PLS1, POLB, PRPH, PSORS1C2,
RSU1, RTN3, SDHAF3, TALDO1, TANC2, TBC1D31, ZNF407

Down-regulated or lower (30):
MELK, SPINK2, ITCH, ZNF813, MAP3K12, IL6ST, NOP14-AS1, GFI1B, IGFBP1, ZNF586, NRG1, IGFBP2, ZNF783, ALDH18A1, IGHM, FGFR2, ANKRD36BP2, ARL4C, TAF6, HCG4, CDK13, ANO10, CD58, ZNF10, TNIP1,
DICER1, BCKDHB, ZNHIT2, PDIA6, NPAS2
